Gene list: Identification Role Polydom Neurofibromas GSE117322 1
Species: Homo sapiens
Database: Enrichr library RNAseq Automatic GEO Signatures Human
Study: GSE117322
Set type: genes differentially expressed between conditions of a GEO RNA-seq study

Up-regulated or higher (250):
CLIC1, CENATAC, SKIDA1, AKR1B15, FBXO46, PTK2, TMEM87A, RP11-404P21.8, RNASEL, CFDP1, CSGALNACT2, PPP2R5A, TMEM161B, LFNG, FDXR, RP11-108O10.8, SLC30A9, NET1, NEDD4, COPS8, CXXC5, ATXN10, ETV1, USP6, ANP32E,
MAP2K4, TRAPPC8, TPM3, PTRHD1, TSC22D4, PAQR4, PLSCR4, ATXN7L3, FBXL19, RABEP2, VPS4B, CSDC2, CACFD1, PDHB, PLIN3, SEMA7A, RXRA, PPP4R1L, METTL14, ATXN3, PTGIR, NOP9, NACC1, CHMP4B, TEF,
DEPP1, TCAF1, MORC3, RP11-29H23.5, SESN1, GTF2H2C, GSPT2, LRCH3, DCTN1, CAPN1, ADSS2, EGLN2, VPS36, WFS1, KIF1C, TOB1, GLCE, DUSP4, STX6, RNGTT, ORMDL3, DYNLL2, CTD-2369P2.10, SGCB, MYL6B,
MTF2, CDK17, PHLDA3, IP6K2, DNAJC14, ELL, TRAPPC6B, AIP, DBT, DAXX, NPIPB6, IFNE, TNFRSF1A, MIGA1, RP11-44F14.1, WASHC2A, INPP5A, ZNF440, CALM3, ARPC4, QRICH2, DBN1, TMEM164, IPPK, ZMYND10,
GET3, LYRM2, ZNF367, ZNF468, HSD17B8, TP53INP1, ECI2, DCAF15, ATF1, LYPLA2, YWHAG, DNAJC7, ZNF415, ARSI, IRF9, POR, DCAF6, ARMC7, MLF1, POU2F2, KBTBD3, SPOPL, KCNV1, TLE5, ENTREP3,
SNUPN, DENND5B, EFCAB6, LINC01347, RETREG2, PPM1N, TMEM63B, CNOT12, SYS1, PURA, CSTF2T, ATP6V1B2, HELZ2, GRB2, S100PBP, SLC40A1, TGFBR1, UQCC1, GLMP, EXTL1, OTUD5, THUMPD1, RBBP5, SNRNP27, RHOBTB1,
PTMS, CCND3, UBA7, TRIM37, DYNC2LI1, E2F2, AGPAT4, FAM131C, CEMIP2, CLN3, FAXDC2, PBX2, GDF11, ZNF768, CASP7, ICAM5, RABGAP1, FAM171A2, PHF1, RP11-286N22.8, ING4, ZNF219, CEP162, LIN7C, GNPNAT1,
ECE1, DESI2, RP11-651P23.4, APOBEC3F, RHBDL1, FMR1, LITAF, RBM4, SNX12, PIK3R3, CDKL3, ZNF14, IGIP, STARD3, ABCF1, KCNK3, E2F8, MXRA8, CAMSAP2, DRAM1, DDAH2, TLK1, NAA50, RANP1, CHST3,
HIF3A, DGCR2, ZDHHC20, BAX, TECPR2, ANTXR2, CANX, IFT81, CEP89, RALBP1, NLRC5, RAP2A, RP11-134F2.8, FMC1-LUC7L2, RCHY1, MIMS2, DIAPH2, CPT1A, PPP6C, HSPB7, KCTD10, AL135787.1, DCAF1, THRA, ADD1,
STK3, PTPRJ, HYOU1, KIF3A, ARF3, ARNT, ZNF665, SAP30L, MXD3, SMIM15, CSNK1G1, XXBAC-BPG246D15.9, MMP11, RNF214, MAP2K7, ANKHD1-EIF4EBP3, TADA3, CTAGE8, UQCR10, WDR37, STIMATE, LZIC, AASDHPPT, DYRK3, CETN2

Down-regulated or lower (250):
AAR2, ABT1, AC006116.27, AC138969.4, AGO1, AKAP12, ALDH18A1, ALDH1L2, ALDH3B1, AMOTL1, ANKHD1, ANKRD18EP, ARF1, ARFIP1, ARHGAP21, ARL2BP, ARL5A, ARL8A, ARPP19, ARV1, ATG13, ATXN7L3B, AZI2, BICD2, BNIP3L,
BTAF1, C8orf76, CABLES2, CALCOCO2, CCDC167, CCDC92, CCNJ, CDC50B, CDR1, CHRAC1, CISD1, CLDN12, CLNS1A, CMPK1, CNNM4, COIL, CREB3L2, CSTF3, CTSO, DAZAP1, DDA1, DDAH1, DESI1, DNAAF2, DNAJB9,
DNAJC5, DOCK10, DPH2, DUSP7, E2F7, EDEM3, EIF3C, EIF5A2, EIF6, ELF4, ELK1, EML1, ENC1, ENTPD5, EPOR, ERLEC1, ERP44, FAM174A, FBRS, FICD, FLII, FOXJ2, FTH1P11, FTL, FTO,
GLTP, GNA11, GOLT1B, GORASP2, GOSR2, GP1BB, GPN2, GRPEL2, GSK3A, HCCS, HERC3, HIPK2, HSD17B7P2, IDH2, IQGAP1, IQSEC1, ITGB1, ITPKC, ITPRIPL2, KAT6A, KDELR2, KIAA1549L, KLHL12, KLHL15, LARP1,
LIMA1, LMLN, LPCAT1, LRRC8A, LYN, MAGED4, MAGEH1, MANBAL, MAP3K2, MAPK7, MBTPS1, MDC1, MED24, MED6, MFAP3, MFN1, MIS12, MLXIP, MOB1A, MPDU1, MPDZ, MT1E, MTMR2, MTNAP1, NCBP1,
NEK2, NFATC3, NLRX1, NONO, NPIPB9, NRAS, NUP35, OAT, OSBP, PDCD7, PEDS1, PELO, PEX19, PHETA2, PHF8, PIP4K2B, PITHD1, PKD1P1, PLAGL2, PLEKHA8, POLR2A, POLR3D, POMT2, PPIAP22, PPME1,
PRDM4, PRKAA1, PRRC1, PRRC2C, PSMB5, PTP4A1, PXN, PYCR1, QDPR, QKI, R3HDM1, RAF1, RAP1B, RAP2C, REPIN1, RLIM, RMND5A, RNF111, RNF14, RNF26, RORA, RP11-313P13.4, RP11-424C20.2, RPS6KB1, RRBP1,
SACK1D, SAT2, SCMH1, SCYL1, SDC4, SDE2, SEC22C, SEC24A, SEC63, SEPTIN7, SERP1, SERTAD2, SFXN1, SHOC2, SIAH2, SLAIN2, SLC17A5, SLC17A9, SLC25A19, SLC36A1, SLFN11, SMC6, SMIM13, SMURF2, SOAT1,
SPTSSA, STAM2, STK40, STX10, SUPT16H, SVEP1, TAF10, TAF5L, TFG, TMCC1, TMEM123, TMEM167A, TMEM214, TMEM248, TMEM39A, TMEM50A, TNRC6B, TPST1, TRMT6, TSLIG3A, TSPAN17, TTLL12, TTPAL, TUBA1C, TXNDC5,
UBASH3B, UBE2J1, UBE2Z, UFL1, USP14, VGLL3, VOPP1, VPS25, WASL, WDR77, WWC2, YIF1A, YTHDF3, ZBTB41, ZCCHC2, ZCCHC24, ZDHHC18, ZDHHC7, ZDHHC8, ZDHHC9, ZNF512B, ZNF621, ZNF70, ZNF706, ZNF783
